# Almonertinib (mesylate)_hTERT-HPNE

Organism: Homo sapiens
Source: Harmonizome dataset Tahoe Therapeutics Tahoe 100M Perturbation Atlas
Set type: drug perturbation
Association: gene-drug perturbation associations by differential expression of gene following drug perturbation
Measurement: gene expression by RNA-seq

Almonertinib (mesylate) perturbation in hTERT-HPNE cell line (Tahoe Therapeutics)

Increased expression (100):
- P4HB (prolyl 4-hydroxylase subunit beta)
- HLA-B (major histocompatibility complex, class I, B)
- MYH9 (myosin heavy chain 9)
- KCNMA1 (potassium calcium-activated channel subfamily M alpha 1)
- HMGA2 (high mobility group AT-hook 2)
- GBE1 (1,4-alpha-glucan branching enzyme 1)
- VEGFA (vascular endothelial growth factor A)
- STC1 (stanniocalcin 1)
- SERPINE1 (serpin family E member 1)
- RPS12 (ribosomal protein S12)
- AKAP12 (A-kinase anchoring protein 12)
- COL6A1 (collagen type VI alpha 1 chain)
- COL6A2 (collagen type VI alpha 2 chain)
- RPL13A (ribosomal protein L13a)
- RPL26 (ribosomal protein L26)
- RPL37A (ribosomal protein L37a)
- ENO1 (enolase 1)
- RPS8 (ribosomal protein S8)
- MMAB (metabolism of cobalamin associated B)
- RPL23 (ribosomal protein L23)
- HERC4 (HECT and RLD domain containing E3 ubiquitin protein ligase 4)
- RPS3 (ribosomal protein S3)
- SGIP1 (SH3GL interacting endocytic adaptor 1)
- PPP1R15A (protein phosphatase 1 regulatory subunit 15A)
- CALR (calreticulin)
- JARID2 (jumonji and AT-rich interaction domain containing 2)
- STC2 (stanniocalcin 2)
- SEPTIN9 (septin 9)
- MYL6 (myosin light chain 6)
- GANAB (glucosidase II alpha subunit)
- EIF3A (eukaryotic translation initiation factor 3 subunit A)
- KTN1 (kinectin 1)
- HLA-A (major histocompatibility complex, class I, A)
- TNS1 (tensin 1)
- ADAMTS6 (ADAM metallopeptidase with thrombospondin type 1 motif 6)
- B2M (beta-2-microglobulin)
- IGF2 (insulin like growth factor 2)
- PRELID2 (PRELI domain containing 2)
- TGFBI (transforming growth factor beta induced)
- SIPA1L3 (signal induced proliferation associated 1 like 3)
- NDRG1 (N-myc downstream regulated 1)
- RPS6 (ribosomal protein S6)
- INHBA (inhibin subunit beta A)
- RABGEF1 (RAB guanine nucleotide exchange factor 1)
- HSPA8 (heat shock protein family A (Hsp70) member 8)
- FNIP1 (folliculin interacting protein 1)
- RPL5 (ribosomal protein L5)
- BNIP3L (BCL2 interacting protein 3 like)
- NGLY1 (N-glycanase 1)
- LIMS1 (LIM zinc finger domain containing 1)
- MMP12 (matrix metallopeptidase 12)
- RPL3 (ribosomal protein L3)
- HDAC9 (histone deacetylase 9)
- OS9 (OS9 endoplasmic reticulum lectin)
- TMF1 (TATA element modulatory factor 1)
- SET (SET nuclear proto-oncogene)
- NAV1 (neuron navigator 1)
- EEF1G (eukaryotic translation elongation factor 1 gamma)
- G0S2 (G0/G1 switch 2)
- FMNL2 (formin like 2)
- FOSL1 (FOS like 1, AP-1 transcription factor subunit)
- PGM3 (phosphoglucomutase 3)
- ARHGAP21 (Rho GTPase activating protein 21)
- RPL17-C18orf32 (RPL17-C18orf32 readthrough)
- EEF2 (eukaryotic translation elongation factor 2)
- HMGA1 (high mobility group AT-hook 1)
- LOXL2 (lysyl oxidase like 2)
- ITPR1 (inositol 1,4,5-trisphosphate receptor type 1)
- RPS17 (ribosomal protein S17)
- MCL1 (MCL1 apoptosis regulator, BCL2 family member)
- FAM219A (family with sequence similarity 219 member A)
- RPL6 (ribosomal protein L6)
- MSN (moesin)
- CEMIP (cell migration inducing hyaluronidase 1)
- FGFR1 (fibroblast growth factor receptor 1)
- RPL7 (ribosomal protein L7)
- PITPNC1 (phosphatidylinositol transfer protein cytoplasmic 1)
- KDM4B (lysine demethylase 4B)
- SLC6A6 (solute carrier family 6 member 6)
- PABPC1 (poly(A) binding protein cytoplasmic 1)
- FLNA (filamin A)
- RPL36A (ribosomal protein L36a)
- MYO10 (myosin X)
- ETS2 (ETS proto-oncogene 2, transcription factor)
- CDK19 (cyclin dependent kinase 19)
- RPL36 (ribosomal protein L36)
- MAGI2 (membrane associated guanylate kinase, WW and PDZ domain containing 2)
- EEF1A1 (eukaryotic translation elongation factor 1 alpha 1)
- HNRNPA2B1 (heterogeneous nuclear ribonucleoprotein A2/B1)
- NR4A1 (nuclear receptor subfamily 4 group A member 1)
- TMEM165 (transmembrane protein 165)
- HIPK2 (homeodomain interacting protein kinase 2)
- GOLGA2 (golgin A2)
- KIAA1217 (KIAA1217)
- YEATS2 (YEATS domain containing 2)
- RPL37 (ribosomal protein L37)
- AHCYL1 (adenosylhomocysteinase like 1)
- RPS29 (ribosomal protein S29)
- TRIO (trio Rho guanine nucleotide exchange factor)
- ITGA2 (integrin subunit alpha 2)

Decreased expression (100):
- HSPA5 (heat shock protein family A (Hsp70) member 5)
- VIM (vimentin)
- FN1 (fibronectin 1)
- FTL (ferritin light chain)
- COL1A1 (collagen type I alpha 1 chain)
- EMP1 (epithelial membrane protein 1)
- ITGB1 (integrin subunit beta 1)
- SOD2 (superoxide dismutase 2)
- TIMP1 (TIMP metallopeptidase inhibitor 1)
- FNDC3B (fibronectin type III domain containing 3B)
- RPLP1 (ribosomal protein lateral stalk subunit P1)
- GAPDH (glyceraldehyde-3-phosphate dehydrogenase)
- YWHAZ (tyrosine 3-monooxygenase/tryptophan 5-monooxygenase activation protein zeta)
- TMSB10 (thymosin beta 10)
- CALD1 (caldesmon 1)
- COL1A2 (collagen type I alpha 2 chain)
- USP3 (ubiquitin specific peptidase 3)
- DCBLD2 (discoidin, CUB and LCCL domain containing 2)
- COL6A3 (collagen type VI alpha 3 chain)
- AHNAK (AHNAK nucleoprotein)
- PNRC1 (proline rich nuclear receptor coactivator 1)
- TFPI (tissue factor pathway inhibitor)
- IER3 (immediate early response 3)
- PKM (pyruvate kinase M1/2)
- ALCAM (activated leukocyte cell adhesion molecule)
- DLG1 (discs large MAGUK scaffold protein 1)
- CAVIN1 (caveolae associated protein 1)
- LOC112694756 (uncharaterized LOC112694756)
- CD44 (CD44 molecule (IN blood group))
- CCND1 (cyclin D1)
- PHLDA1 (pleckstrin homology like domain family A member 1)
- PALM2AKAP2 (PALM2 and AKAP2 fusion)
- SLC38A2 (solute carrier family 38 member 2)
- CAV1 (caveolin 1)
- ASPH (aspartate beta-hydroxylase)
- HDLBP (high density lipoprotein binding protein)
- PLOD2 (procollagen-lysine,2-oxoglutarate 5-dioxygenase 2)
- ANKRD28 (ankyrin repeat domain 28)
- NALF1 (NALCN channel auxiliary factor 1)
- TFG (trafficking from ER to golgi regulator)
- VCL (vinculin)
- ERO1A (endoplasmic reticulum oxidoreductase 1 alpha)
- VDAC1 (voltage dependent anion channel 1)
- HSP90AA1 (heat shock protein 90 alpha family class A member 1)
- ARL6IP1 (ARL6 interacting reticulophagy regulator 1)
- MAP4K5 (mitogen-activated protein kinase kinase kinase kinase 5)
- SEPTIN11 (septin 11)
- MORF4L2 (mortality factor 4 like 2)
- CALM1 (calmodulin 1)
- BZW1 (basic leucine zipper and W2 domains 1)
- EIF4A1 (eukaryotic translation initiation factor 4A1)
- RNF145 (ring finger protein 145)
- COPA (coat protein complex I subunit alpha)
- MAP4K4 (mitogen-activated protein kinase kinase kinase kinase 4)
- PDE4D (phosphodiesterase 4D)
- NFKB1 (nuclear factor kappa B subunit 1)
- RTN4 (reticulon 4)
- ELL2 (elongation factor for RNA polymerase II 2)
- ARPC2 (actin related protein 2/3 complex subunit 2)
- SLC25A36 (solute carrier family 25 member 36)
- ADGRB3 (adhesion G protein-coupled receptor B3)
- EIF1 (eukaryotic translation initiation factor 1)
- ZC3H11A (zinc finger CCCH-type containing 11A)
- JAK1 (Janus kinase 1)
- TMEM263 (transmembrane protein 263)
- RPLP0 (ribosomal protein lateral stalk subunit P0)
- RRBP1 (ribosome binding protein 1)
- JMJD1C (jumonji domain containing 1C)
- AP3B1 (adaptor related protein complex 3 subunit beta 1)
- RPS24 (ribosomal protein S24)
- CXCL8 (C-X-C motif chemokine ligand 8)
- RICTOR (RPTOR independent companion of MTOR complex 2)
- PDE4B (phosphodiesterase 4B)
- TNPO1 (transportin 1)
- H1-0 (H1.0 linker histone)
- CCDC102B (coiled-coil domain containing 102B)
- SMURF2 (SMAD specific E3 ubiquitin protein ligase 2)
- CCDC47 (coiled-coil domain containing 47)
- PSMD14 (proteasome 26S subunit, non-ATPase 14)
- MED13 (mediator complex subunit 13)
- MAP3K2 (mitogen-activated protein kinase kinase kinase 2)
- ARFGEF2 (ARF guanine nucleotide exchange factor 2)
- QKI (QKI, KH domain containing RNA binding)
- ANXA2 (annexin A2)
- MATR3 (matrin 3)
- SMAD3 (SMAD family member 3)
- SEC24D (SEC24 homolog D, COPII component)
- RAD21 (RAD21 cohesin complex component)
- OSMR (oncostatin M receptor)
- PDIA3 (protein disulfide isomerase family A member 3)
- TAGLN2 (transgelin 2)
- NEK7 (NIMA related kinase 7)
- ARF1 (ARF GTPase 1)
- FOXP1 (forkhead box P1)
- PEAK1 (pseudopodium enriched atypical kinase 1)
- ETS1 (ETS proto-oncogene 1, transcription factor)
- CDK6 (cyclin dependent kinase 6)
- SNX6 (sorting nexin 6)
- PHIP (PHIP subunit of CUL4-Ring ligase complex)
- PRSS23 (serine protease 23)
